Gene list: Fluvoxamine (maleate)_A-427
Species: Homo sapiens
Database: Harmonizome dataset Tahoe Therapeutics Tahoe 100M Perturbation Atlas
Description: Fluvoxamine (maleate) perturbation in A-427 cell line (Tahoe Therapeutics)
Set type: drug perturbation
Association: gene-drug perturbation associations by differential expression of gene following drug perturbation
Measurement: gene expression by RNA-seq

Increased expression (100):
VIM, HSP90AB1, ITGB1, NPM1, AREG, EEF2, PDE4D, FTL, DCBLD2, CRIM1, PCBP2, TMSB10, MKI67, NIPBL, RPS3, SRRM2, KDM3A, ALDH1A1, HIVEP2, RPL12, PDGFC, ERRFI1, EIF4B, ANXA1, RPL23,
MYL12A, CTNNA1, RPS12, SPTBN1, HNRNPA1, EIF1, FTH1, GJA1, RPL3, CCNL1, HSPA8, PCM1, PRRC2C, RB1CC1, RPS8, USP9X, YBX3, RRM2, CALM2, BRD2, EEF1A1, RTN4, IPO7, RPS6, MYL6,
JMJD1C, TPI1, HNRNPH1, CHD1, RPS19, RPS2, KIF5B, KLF6, PDE4B, PPP1R15A, TOP2B, EIF4G2, RPS27A, NR2F1, AKT3, CNRIP1, XPOT, TXNRD1, RPL26, NCEH1, HSPA9, PRKCI, RACK1, TMEM41B, HSP90AA1,
ANKRD36, DHX36, RPS7, MYL12B, ATP11A, CCDC200, EZR, SFTPA2, NUMA1, ICE1, HEXIM1, CEP192, ENO1, RPLP2, AXIN2, DDX5, TOP2A, YBX1, UAP1, USP47, RIMKLB, ZNF638, ITSN2, TPR, YTHDC1

Decreased expression (100):
GAPDH, NLGN1, SEMA3A, ROBO2, ACTG1, TAS2R14, LRRTM4, PABPC1, NHSL1, IMMP2L, MMP12, SMURF2, HMGA1, PCDH7, LRPPRC, POTEF, EHBP1, SRGAP1, TMEM123, DPYD, TUBA1B, SERPINB2, EGR1, TENM3, CMSS1,
BCHE, STARD4, ZNF804A, RAB7A, VDAC1, KPNB1, SLC2A3, P3H2, RASAL2, BABAM2, UBE2E2, TUBB, CLDN1, MGAT4C, CELF2, DKK1, DLC1, PHLDA1, SYT1, RAP1GDS1, FAF1, NR5A2, ERBB4, TRIO, DST,
TBC1D5, NF1, P4HB, ERO1A, TANC2, KSR2, ACBD6, VTI1A, KCNQ5, BIRC6, ZNF207, ATP5F1B, NABP1, SLC39A11, ITGA2, EXOC4, RERE, TUBA1C, CCN2, TMEM108, PRIM2, L3MBTL4, CSMD3, TGM2, TAPBP,
MTHFD1L, DIAPH2, DTNA, CUX1, LPP, NCAM2, FSTL5, CARD16, CCND1, EIF4G1, LOC112694756, EIF4G3, FASN, GPHN, LDHB, SRPK2, SLC38A1, AK1, PRR16, HMGA2, MAP1LC3B, PCLO, CUBN, RBMS3, RANBP17
